Organism: Homo sapiens
Source: Enrichr library LINCS L1000 Chem Pert
Set type: genes differentially expressed after treatment with a drug or compound
Resource: https://clue.io/

Up-regulated or higher (43):
- ADCY9 (adenylate cyclase 9)
- ADH5 (alcohol dehydrogenase 5 (class III), chi polypeptide)
- AMDHD2 (amidohydrolase domain containing 2)
- ANXA2P1 (annexin A2 pseudogene 1)
- ANXA2P2 (annexin A2 pseudogene 2)
- ASRGL1 (asparaginase and isoaspartyl peptidase 1)
- ATAD2 (ATPase family AAA domain containing 2)
- ATP2B1 (ATPase plasma membrane Ca2+ transporting 1)
- ATXN10 (ataxin 10)
- BATF (basic leucine zipper ATF-like transcription factor)
- BCKDK (branched chain keto acid dehydrogenase kinase)
- BCL10 (BCL10 immune signaling adaptor)
- BHLHE40 (basic helix-loop-helix family member e40)
- BTF3P11 (basic transcription factor 3 pseudogene 11)
- CACYBP (calcyclin binding protein)
- CARMIL1 (capping protein regulator and myosin 1 linker 1)
- CASKIN2 (CASK interacting protein 2)
- CBFA2T2 (CBFA2/RUNX1 partner transcriptional co-repressor 2)
- CCDC81 (coiled-coil domain containing 81)
- CD55 (CD55 molecule (Cromer blood group))
- CDHR1 (cadherin related family member 1)
- CHD8 (chromodomain helicase DNA binding protein 8)
- CIZ1 (CDKN1A interacting zinc finger protein 1)
- CLTA (clathrin light chain A)
- DDX27 (DEAD-box helicase 27)
- DSG2 (desmoglein 2)
- EP400 (E1A binding protein p400)
- GCLC (glutamate-cysteine ligase catalytic subunit)
- GRID2 (glutamate ionotropic receptor delta type subunit 2)
- GRIN1 (glutamate ionotropic receptor NMDA type subunit 1)
- HDGFL3 (HDGF like 3)
- IDH2 (isocitrate dehydrogenase (NADP(+)) 2)
- IFT81 (intraflagellar transport 81)
- ITGB5 (integrin subunit beta 5)
- NAXD (NAD(P)HX dehydratase)
- NOTCH1 (notch receptor 1)
- NUP153 (nucleoporin 153)
- PAX4 (paired box 4)
- PLCE1 (phospholipase C epsilon 1)
- PRAMEF11 (PRAME family member 11)
- PTPRC (protein tyrosine phosphatase receptor type C)
- RASGRF1 (Ras protein specific guanine nucleotide releasing factor 1)
- SPP1 (secreted phosphoprotein 1)

Down-regulated or lower (12):
- DNM1L (dynamin 1L)
- MELK (maternal embryonic leucine zipper kinase)
- HTR5A (5-hydroxytryptamine receptor 5A)
- DHX29 (DExH-box helicase 29)
- RASA1 (RAS p21 protein activator 1)
- ATP8B4 (ATPase phospholipid transporting 8B4 (putative))
- TAF1D (TATA-box binding protein associated factor, RNA polymerase I subunit D)
- AAGAB (alpha and gamma adaptin binding protein)
- LLPH (LLP homolog, long-term synaptic facilitation factor)
- WASHC3 (WASH complex subunit 3)
- IGHM (immunoglobulin heavy constant mu)
- FKBP4 (FKBP prolyl isomerase 4)

Set: CPC013 MCF7 6H-BRD-K19181733-10.0
